Gene list: OB-41-EW79_0.01uM
Species: Homo sapiens
Database: Harmonizome dataset NIBR DRUG-seq U2OS MoA Box Gene Expression Profiles
Description: Dose=0.01uM, Liranaftate, Fungal Squalene Monooxygenase Inhibitors targeting SQLE (Novartis, 3936)
Link: https://pubchem.ncbi.nlm.nih.gov/compound/3936
Set type: drug perturbation
Association: gene-drug perturbation associations by differential expression of gene following drug perturbation
Measurement: gene expression by RNA-seq

Increased expression (2):
- DMD (dystrophin)
- LBHD1 (LBH domain containing 1)

Decreased expression (1):
- EIF2B4 (eukaryotic translation initiation factor 2B subunit delta)
